Set: XRK3F2_HS-578T
Species: Homo sapiens
Database: Harmonizome dataset Tahoe Therapeutics Tahoe 100M Perturbation Atlas
Description: XRK3F2 perturbation in HS-578T cell line (Tahoe Therapeutics)
Set type: drug perturbation
Association: gene-drug perturbation associations by differential expression of gene following drug perturbation
Measurement: gene expression by RNA-seq

Increased expression (100):
MT2A, NKAIN3, CXCL8, ZBTB20, NAV2, VIM, EIF1, B2M, PABPC1, HLA-B, SPOCK1, GAPDH, SQSTM1, SP100, PARP14, SOD2, RPS8, ACTG1, IFI6, RIGI, ST3GAL1, FTL, LPP, PLSCR1, RSAD2,
RND3, TPT1, RPL35A, RPL11, FBXL7, EEF2, RPS6, IFIT3, UBC, HLA-E, TM4SF1, HDAC9, TGFBI, EIF2AK2, FNIP1, RPS3, RPLP0, MX2, SPARC, RPL37A, FNDC3B, ISG15, IL6, RPS20, RPL30,
BACE2, MT1X, SAMD9, RPS12, HLA-A, ALCAM, RPL7, IFITM3, RPS13, FMNL2, RPL31, RACK1, CCND1, PPP3CC, RPL28, ZFPM2, HIVEP2, EEF1D, STAT1, GOLGB1, CD44, TTC28, DTX3L, PITPNB, FBXO32,
SLC38A2, AHNAK, ZBTB38, PTPRK, PTK2, IFI44L, BBS9, SVIL, VPS13B, RPL7A, ST13, RPL9, RPS16, IGFBP7, RPS25, ZNFX1, PDLIM5, IFIH1, TUBB, IMMP2L, CTSB, CDK14, EDIL3, RPS5, RPL13A

Decreased expression (100):
IGFBP3, FN1, HSPA5, COL6A3, TIMP3, COL1A1, NDRG1, HSP90B1, SERPINE1, ASPH, ADAMTS6, COL5A1, UBR5, PDE10A, COL1A2, CDH13, VEGFA, EGR1, KCNMA1, LOX, PLOD2, CALR, ERRFI1, GARS1, ELL2,
ATP13A3, GLIS3, CADM1, CANX, F3, MAP1B, SEMA5A, GBE1, LMAN1, TFPI, PFKFB4, ECE1, P4HB, PDE4D, PSD3, LOXL2, CALU, PRELID2, FBXL13, BBX, HYOU1, COL6A1, DLG1, RBMS3, ZNF292,
P4HA1, MAP4, HILPDA, PDIA6, RRBP1, COL7A1, ITGB1, ERO1A, SLC8A1, YBX1, TENT5A, TRIO, ITGA5, HSPA9, PDIA3, DPYD, RUNX1, COL6A2, FRMD4A, HDLBP, TFG, SMYD3, CALD1, EGFR, DCBLD2,
TENM3, NBAS, PTPN14, OXR1, BNC2, GOLGA4, PDE3A, CABIN1, TMEM165, IARS1, ROBO1, LTBP1, LAMC1, ITPR2, TSC22D2, PTPRF, ARHGAP35, ARHGAP29, ABI3BP, BCAT1, COPB2, TPM4, SETD5, USP3, TNFRSF10B
